Organism: Homo sapiens
Source: Harmonizome dataset Tahoe Therapeutics Tahoe 100M Perturbation Atlas
Set type: drug perturbation
Association: gene-drug perturbation associations by differential expression of gene following drug perturbation
Measurement: gene expression by RNA-seq

Increased expression (100):
LMO7 CD55 OXR1 TXNRD1 AREG FAT1 EGFR NCEH1 ITPRID2 CD36 RNF43 GCLC PHLDA1 GOLGA4 ANXA1 ITGA2 PDE4B DSCAM PPP2R2A TOP1 NAALADL2 EVA1C KMT2C ERO1A EREG
RUNX2 YAP1 PLAUR MAN1A1 GARS1 MDM2 PABPC1 KDM6A COG5 SLCO1B3 ATXN1 ITPKC DSPP STRN3 SLC7A11 AXIN2 YWHAZ NUP58 RAB10 ARL5B TAX1BP1 HSPA5 USP6NL PDLIM5 PTBP2
ARHGAP32 FHL2 OSBPL10 SPRED2 SAMD5 RPS6KA3 RANBP9 TSC22D2 MED13 NBAS MPZL3 TGFBR2 LUC7L2 P4HA1 ITGB1 SFPQ ZNF292 AHNAK TJP1 ZMYM2 NAMPT ARID5B TPM4 RTN4 TNFRSF10B
ARHGAP42 KIF5B PPP2R5E OGA ARRDC3 MTUS1 TMEM41B ESRP1 NUP50 PPFIBP1 SH3D19 MACF1 LRP12 MPP2 ANXA11 RALGPS2 ECT2 ANKRD12 SERINC5 MYO5B SPATA13 SEPTIN7 ADGRA3 BCL2L1 NCKAP1

Decreased expression (100):
- PTMA (prothymosin alpha)
- ACTG1 (actin gamma 1)
- FHIT (fragile histidine triad diadenosine triphosphatase)
- HSP90AA1 (heat shock protein 90 alpha family class A member 1)
- IMMP2L (inner mitochondrial membrane peptidase subunit 2)
- TMSB10 (thymosin beta 10)
- RPL35A (ribosomal protein L35a)
- FRAS1 (Fraser extracellular matrix complex subunit 1)
- HMGA2 (high mobility group AT-hook 2)
- RAD51B (RAD51 paralog B)
- LAMB3 (laminin subunit beta 3)
- EGR1 (early growth response 1)
- IER3 (immediate early response 3)
- RPS8 (ribosomal protein S8)
- RPS6 (ribosomal protein S6)
- RPL5 (ribosomal protein L5)
- RPL36 (ribosomal protein L36)
- SYNE2 (spectrin repeat containing nuclear envelope protein 2)
- ITGB4 (integrin subunit beta 4)
- CCSER1 (coiled-coil serine rich protein 1)
- RPLP1 (ribosomal protein lateral stalk subunit P1)
- GAPDH (glyceraldehyde-3-phosphate dehydrogenase)
- RPL37A (ribosomal protein L37a)
- HNRNPA2B1 (heterogeneous nuclear ribonucleoprotein A2/B1)
- RPS29 (ribosomal protein S29)
- RPL23 (ribosomal protein L23)
- RPS24 (ribosomal protein S24)
- RPS19 (ribosomal protein S19)
- RPS3 (ribosomal protein S3)
- RPS17 (ribosomal protein S17)
- RPS25 (ribosomal protein S25)
- EXOC4 (exocyst complex component 4)
- AKAP12 (A-kinase anchoring protein 12)
- GPC5 (glypican 5)
- RPS12 (ribosomal protein S12)
- RPL34 (ribosomal protein L34)
- HSPD1 (heat shock protein family D (Hsp60) member 1)
- RPL9 (ribosomal protein L9)
- CTDSPL (CTD small phosphatase like)
- LAMA4 (laminin subunit alpha 4)
- WWOX (WW domain containing oxidoreductase)
- HILPDA (hypoxia inducible lipid droplet associated)
- S100A6 (S100 calcium binding protein A6)
- EFNB2 (ephrin B2)
- RPS10 (ribosomal protein S10)
- RPL8 (ribosomal protein L8)
- CUX1 (cut like homeobox 1)
- RPL7A (ribosomal protein L7a)
- RPS13 (ribosomal protein S13)
- RPL11 (ribosomal protein L11)
- KRT18 (keratin 18)
- RPL35 (ribosomal protein L35)
- RPL31 (ribosomal protein L31)
- ZBTB7C (zinc finger and BTB domain containing 7C)
- RPS14 (ribosomal protein S14)
- DIAPH2 (diaphanous related formin 2)
- RPL19 (ribosomal protein L19)
- RPS21 (ribosomal protein S21)
- ZFP36L1 (ZFP36 like 1 zinc finger CCCH-type)
- RPS4X (ribosomal protein S4 X-linked)
- ZC3HAV1 (zinc finger CCCH-type containing, antiviral 1)
- RPS27A (ribosomal protein S27a)
- MTAP (methylthioadenosine phosphorylase)
- S100A9 (S100 calcium binding protein A9)
- RPL26 (ribosomal protein L26)
- MPRIP (myosin phosphatase Rho interacting protein)
- HDAC2 (histone deacetylase 2)
- DENND1A (DENN domain containing 1A)
- XYLT1 (xylosyltransferase 1)
- FOXK1 (forkhead box K1)
- RPL38 (ribosomal protein L38)
- RPLP2 (ribosomal protein lateral stalk subunit P2)
- SPIDR (scaffold protein involved in DNA repair)
- SQSTM1 (sequestosome 1)
- HSP90B1 (heat shock protein 90 beta family member 1)
- RRM2 (ribonucleotide reductase regulatory subunit M2)
- RCOR1 (REST corepressor 1)
- RPS28 (ribosomal protein S28)
- GMDS (GDP-mannose 4,6-dehydratase)
- TPT1 (tumor protein, translationally-controlled 1)
- SERBP1 (SERPINE1 mRNA binding protein 1)
- ASTN2 (astrotactin 2)
- RPL28 (ribosomal protein L28)
- CDHR3 (cadherin related family member 3)
- RPL32 (ribosomal protein L32)
- RPL27 (ribosomal protein L27)
- RPS15 (ribosomal protein S15)
- ARHGEF3 (Rho guanine nucleotide exchange factor 3)
- RPS27 (ribosomal protein S27)
- RPL17-C18orf32 (RPL17-C18orf32 readthrough)
- ACTN4 (actinin alpha 4)
- RACK1 (receptor for activated C kinase 1)
- SMYD3 (SET and MYND domain containing 3)
- NAV2 (neuron navigator 2)
- ATRX (ATRX chromatin remodeler)
- SLCO1B3-SLCO1B7 (SLCO1B3-SLCO1B7 readthrough)
- UBAP2 (ubiquitin associated protein 2)
- FLNB (filamin B)
- DNAJA1 (DnaJ heat shock protein family (Hsp40) member A1)
- TBCA (tubulin folding cofactor A)

Gene set: Clobetasol propionate_SW48
Clobetasol propionate perturbation in SW48 cell line (Tahoe Therapeutics)
